QNZ
Homo sapiens, Harmonizome dataset DeepCoverMOA Drug Mechanisms of Action

Link: https://pubchem.ncbi.nlm.nih.gov/compound/509554
Set type: drug perturbation
Association: gene-small molecule associations by differential expression of gene following small molecule perturbation
Measurement: protein expression by mass spectrometry

High expression (100):
ZG16B NRP1 TRIB3 ALAS1 HMGCR UPP1 NIBAN1 SQLE ABHD2 HMGCS1 PIP FAM110A SLFN5 PCDHGA10 LAMC2 GREB1L KMT5A FDFT1 KDELR1 PLIN2 TRAK2 ARG2 ACSS2 ZNF691 SLC38A2
GJB3 RBCK1 FGF19 ALPK1 TMEM64 PCK2 TSPAN3 STC2 GLRX2 SLC25A39 SERPINB8 DDIT4 PAQR7 PLAU APOB SERPINE1 DLST DNAJB9 SYNE3 CYP51A1 MLPH PLAUR TMEM231 SATB2 SNTB1
GPT2 SLC7A1 NT5E IFRD1 MICAL2 LDLR ARHGEF2 SCD FOSL1 SLC1A4 CST6 ELAPOR2 SLC7A2 IFITM3 CDC42EP3 CDC42EP2 SREBF2 SIPA1L2 KCNN4 KLK7 KLK6 GTPBP2 PTPDC1 ERICH1 TUBE1
PYGB CEBPB SESN2 IDI1 SPRY4 THSD4 PRELID1 DUSP6 ASNS ZFP36L1 ATF6B BCAR3 DHCR7 DGKD SH2D5 ADPRHL1 CENPH FAM110C KIAA1191 SLC38A1 ANO1 MVK LTBP3 SELENOH MYH15

Low expression (100):
COL17A1, BDNF, B2M, ZNF532, ZNF483, SYTL2, UNC93B1, JPT1, FBXO31, SERAC1, COA5, DLD, ZRANB1, MOSPD3, TTLL4, TGFBR3, GVINP1, MSL3B, SENP7, NR4A1, ENC1, ZBED2, CYP1A1, DNAH5, STEAP3,
UHMK1, IPMK, IRF9, KLHL21, FTL, CCNDBP1, MKRN4P, CNNM1, GPRC5C, NME4, NSUN3, ASAH1, S100A3, ODC1, SLC16A6, TTYH3, THAP9, CYP24A1, HINFP, CLN3, KLHL25, METTL17, FBXW5, CCDC170, ARID3A,
LIPT1, MED22, SEMA3C, FAM171A2, HSBP1, CAPN6, ADGRE2, JMJD8, CCDC91, NR1D2, TPRG1L, CILP2, HOXB4, NDFIP2, SGCB, CDK6, TMEM168, FBXL2, FBXL6, NARF, IFI30, UBE2L6, SSNA1, NMU, PPTC7,
PLCD1, ANKS6, CMIP, ELF3, BLTP1, TFAP2A, DTNA, RPUSD1, BLOC1S5, VAMP4, TEX9, GRK3, ZNF652, KMT2B, MAN1A1, TAOK2, CABLES1, COL1A1, PPT1, UBL5, ATG4A, FBXL15, UCK1, FTH1, ESRP2
